Organism: Homo sapiens
Source: Enrichr library L1000 Kinase and GPCR Perturbations
Set type: genes differentially expressed after knockdown, knockout, mutation or overexpression of the named gene
Resource: https://clue.io/

Up-regulated or higher (300):
ABCB11, ABTB2, ACAP2, ACHE, ACKR5, ADAM30, ADAMTS20, ADAMTS8, ADCY9, ADRA1D, AGER, AKAP6, ALK, AP5Z1, APOL5, ARL15, ARSD, ART4, ASCL3, ATAT1, ATP1B4, ATRX, AZGP1P1, B3GALT1, BOK,
BTF3, BTRC, C2CD2, CABP2, CAPN11, CCDC33, CCDC82, CCT8L2, CDKL5, CFAP410, CFAP68, CHRNB3, CILK1, CLCN1, CLCN7, CLN8, CMPK1, CNNM4, CNTNAP3B, COLEC10, COQ7, CRHR2, CTAGE11P, CTC1, CXCR4,
CYP7B1, DELEC1, DHRS12, DIAPH2-AS1, DIPK2B, DISC1, DMAC2, DNAH2, DNAH6, DPYSL4, DRD3, DTNB, DUX4L8, EDEM2, EEF1A2, EHD4, EIF1, EML2, EPB41L4A-DT, EPB41L5, EPN3, FAM149B1, FAM182B, FAM53B, FAM90A1,
FETUB, FEZ1, FFAR3, FKRP, FOXE3, FRS3, FSHR, FTH1, GDF11, GHSR, GPR161, GPR173, GPR27, GPR37L1, GPR63, GPR85, GRIN2B, GSTK1, H3C12, H4C1, HCN4, HOXD1, HPS1, HR44, HRH2,
HRH3, HTATSF1, HTR4, ICOSLG, IL11, IL12B, IL18BP, IL23A, IQCK, ITGAM, ITGB1, JPH2, KAT8, KCNA2, KCNB2, KCNIP1, KDM4A, KIAA1654, KISS1, KIT, KLHL35, KLRA1P, KRTAP2-4, LAMB4, LARGE1,
LHCGR, LHPP, LINC00588, LMAN2, LOC100093698, LOC100131298, LOC100134713, LOC100507619, LOC400084, LPAL2, LRIT1, LRRC37BP1, LRRC75B, LRTM1, LYRM9, MAG, MAP1LC3B, MAP3K13, MAPK11, MAPKAPK5-AS1, MASP2, MCF2, MEP1B, MIA2, MICOS10P1,
MID2, MMP24, MOG, MOGAT2, MROH9, MSH3, MSH4, MTMR10, MVB12B, MYCT1, MYF5, MYL4, MYO7B, NAG18, NAT9, NCAM2, NDST4, NDUFA1, NDUFAF7, NEUROD4, NHLH2, NPAS1, NPHP1, NR1I2, NTN1,
ONECUT1, OR51E2, OSGIN2, P2RY4, PAX4, PAX7, PBOV1, PCDHA2, PCDHGB6, PCSK6, PIGA, PIK3R4, PLA2G10, PLA2G2F, PLA2R1, PLEKHA6, PLEKHH3, PNMA3, POFUT2, POLR1HASP, POLR2A, POU4F2, POU4F3, PPBPP2, PPY,
PPY2P, PRR5L, PSMF1, PTPRB, PVT1, PXMP2, QPCTL, RAB7A, RAB8A, RAB9BP1, RAD21L1, RANBP10, RASGRF1, RHPN1-AS1, RPF1, RPL12, RPL13, RPL13A, RPL23, RPL35, RPL5, RPL7, RPS17, RRN3P1, RSPH6A,
SCN11A, SCTR, SDC1, SEC14L3, SEC14L4, SEMA6D, SEPTIN4, SH2D3A, SHANK2, SLC28A2, SLC7A2, SLCO2B1, SMAD6, SNTG2, SOCS2, SOX14, SPEF1, SPSB3, SPTBN5, ST20, ST8SIA2, SUPT7L, SYN3, TAAR3P, TAAR5,
TACR1, TAS2R7, TAT, TBX6, TCP10L, TECTA, TEX14, TEX15, TEX41, TIAL1, TLE6, TMEM53, TMEM80, TNF, TNXB, TP53I11, TPT1P8, TRBV10-2, TRIM48, TRIM62, TRPC6, TTC22, TUB, UBA52, UBAP2L,
UBQLN4, UBXN1, USP29, VENTXP1, VN1R1, VPS13B, VPS26A, VPS53, WASHC5, WIZ, WNK1, WNT6, WNT8B, XPNPEP3, YARS2, YJU2B, YPEL5, ZFTRAF1, ZNF154, ZNF221, ZNF355P, ZNF471, ZNF518A, ZNF80, ZNF81

Down-regulated or lower (300):
KIF23 SLC19A4P NUP85 GLRX3 PPP1R12A NUP98 TFIP11 CEP85 GUCA1B LCOR TIMM9 ADAM5 ABI2 FGF5 NAP1L4 FASTKD4 OR1D2 ADAMTS6 MTF2 PPP6R1 AFG2B KLF17P1 RBMXL2 SBF1 C1orf159
MGAT5 SIRPB1 CAPZB SNX13 MAPK4 ICMT MKRN2 DYM FZR1 TRAF2 ATP4A TMCO1 HSPA8 INTS14 AAAS NOS1 MPIG6B CDC14A LINC01565 TTC38 UNC93A AVPR1A ZNF460 ADCYAP1R1 NCKIPSD
TSSK1B INSL6 LMTK2 CARD14 FAM106A ATXN3 ZNF614 ATP8B3 RPA2 KMT5A BMP10 KIF24 SCAND2P BUB1 SOX1 RERE SERGEF PRDM8 PRDM5 MAGEC1 ZPBP S1PR2 RPS8 EEF1AKMT2 ZNF174
DDX54 COLQ ILK OR2F2 TPT1 PKDREJ DLEU2 H2AP GIT2 BRD8 CLCN3 USP47 LOC100287483 BCL2 RUNX2 GP9 GCGR PART1 PSMD13 OR1E1 ARAP1 PPIA DOCK5 NF2 RTEL1
DLGAP1 SYDE1 RFC1 CYTH3 CDH9 LGALS13 EPHA1 FIS1 LOC646934 RFX3 INCENP NCAPH2 CHD4 RNPS1 MADD RAB40A ZNF701 RPL8 GOLGA2P5 NUMB TOP3A SLC25A12 CPNE1 GFM1 PSMD2
NOP14-AS1 TUBA3D GAS8-AS1 SLIT1 KCNQ4 CISD1 CAMKK2 KCNH4 RNF17 KCNA10 BTN2A3P PTTG3P PRAMEF12 GPR32 MUL1 LMAN1L RPS14 PPIF DNM1 CHRNE SNX29 OR2S2 LINC00837 GP5 KRT84
ST3GAL2 CDC25C HGC6.3 YY2 PIWIL1 ACTL7A RAPGEF1 TRMT1L TRAIP H2BC11 CACNG5 OPRL1 CEBPE LATS1 LOC220077 CLUL1 FBXO22 RPE XIST STARD8 RAD23B PTPA MPL TADA2A PF4V1
CNOT3 RBM48 LGALS14 EXOG CCR8 IQSEC3 UBOX5 CIC SFMBT1 NUMA1 LYPLA2P1 TPSD1 ANKRD26 GRAP2 PIK3C3 ZNF35 APAF1 ETV2 TIMELESS SETD3 GP6 PRKAA2 CNGB3 PRKCA PSPN
FIRRM THAP3 SIGLEC8 PAK6 MLL4 OXT CAPZA2 MIR600HG B4GALT1 ZMAT5 CDK5RAP2 GINS3 TUBB1 CINP KSR1 FAM224A OR7C1 KCNA4 ATP9B HSD17B3 YY1 ZCCHC4 GUF1 NUP188 PRMT5
VPS50 MKLN1 H2BC15 TEX13A ZWINT ZNF3 CCDC106 FAM204A LIMD1 PDZD7 SIRT6 COL19A1 TRPC4AP RMND5B TBX19 DGCR5 AFF2 SLC8A1 L3MBTL1 SLC39A9 TTC33 TRIM21 KRT37 COQ3 GIPR
SAP30 OR2J2 TLK1 BORCS6 SLC34A1 GPR31 RPLP1 FASTKD2 CD28 IL9R CYLC1 QSER1 SMC2 PPP4R2 PECR PHTF2 APEX1 PHB2 C3orf36 TOP1 C13ORF41 ELP1 ADAM20 KCNJ5 BMP8A
ZFX COA1 H4C13 DDX28 GH2 SEPTIN7 NRF1 TRMO CENPC CNOT9 LOC100507284 OR1F2P ZNF132 SZRD1 RAD51B ABCA11P IKZF2 POLDIP3 PRPS1L1 ZNF613 C22orf31 ZNF197 VCL AANAT MAPK9

Gene set: ILK knockdown 96h MCF7
